Gene list: CPC013 SKB 24H-hy-50940-10.0
Species: Homo sapiens
Database: Enrichr library LINCS L1000 Chem Pert
Set type: genes differentially expressed after treatment with a drug or compound
Resource: https://clue.io/

Up-regulated or higher (85):
- ADARB1 (adenosine deaminase RNA specific B1)
- ADRA1A (adrenoceptor alpha 1A)
- AFF1 (ALF transcription elongation factor 1)
- AGER (advanced glycosylation end-product specific receptor)
- AKTIP (AKT interacting protein)
- ALDH3A2 (aldehyde dehydrogenase 3 family member A2)
- ALPG (alkaline phosphatase, germ cell)
- ANAPC5 (anaphase promoting complex subunit 5)
- ANKRD26 (ankyrin repeat domain 26)
- API5 (apoptosis inhibitor 5)
- APMAP (adipocyte plasma membrane associated protein)
- APOE (apolipoprotein E)
- ARHGAP19 (Rho GTPase activating protein 19)
- ARHGAP22 (Rho GTPase activating protein 22)
- ARHGDIA (Rho GDP dissociation inhibitor alpha)
- ASB4 (ankyrin repeat and SOCS box containing 4)
- ATP5MJ (ATP synthase membrane subunit j)
- B9D2 (B9 domain containing 2)
- BBIP1 (BBSome interacting protein 1)
- C6orf62 (chromosome 6 open reading frame 62)
- CACNA1I (calcium voltage-gated channel subunit alpha1 I)
- CALU (calumenin)
- CBLB (Cbl proto-oncogene B)
- CCNC (cyclin C)
- CCND1 (cyclin D1)
- CCR1 (C-C motif chemokine receptor 1)
- CDC14B (cell division cycle 14B)
- CHML (CHM like Rab escort protein)
- CLCNKB (chloride voltage-gated channel Kb)
- COCH (cochlin)
- COX7C (cytochrome c oxidase subunit 7C)
- CPA2 (carboxypeptidase A2)
- CXCR3 (C-X-C motif chemokine receptor 3)
- DICER1 (dicer 1, ribonuclease III)
- DNPH1 (2'-deoxynucleoside 5'-phosphate N-hydrolase 1)
- DRD1 (dopamine receptor D1)
- DTNA (dystrobrevin alpha)
- DYNC1LI1 (dynein cytoplasmic 1 light intermediate chain 1)
- ENPP1 (ectonucleotide pyrophosphatase/phosphodiesterase 1)
- ERBIN (erbb2 interacting protein)
- FAM234B (family with sequence similarity 234 member B)
- FGA (fibrinogen alpha chain)
- FRMPD1 (FERM and PDZ domain containing 1)
- GNAI3 (G protein subunit alpha i3)
- GPRASP3 (G protein-coupled receptor associated sorting protein family member 3)
- H2AZ1 (H2A.Z variant histone 1)
- HAVCR1 (hepatitis A virus cellular receptor 1)
- HLA-DRA (major histocompatibility complex, class II, DR alpha)
- HSPG2 (heparan sulfate proteoglycan 2)
- HUNK (hormonally up-regulated Neu-associated kinase)
- HUS1 (HUS1 checkpoint clamp component)
- ITGA2B (integrin subunit alpha 2b)
- ITGB5 (integrin subunit beta 5)
- ITGB6 (integrin subunit beta 6)
- JUN (Jun proto-oncogene, AP-1 transcription factor subunit)
- KCNJ1 (potassium inwardly rectifying channel subfamily J member 1)
- KCNJ12 (potassium inwardly rectifying channel subfamily J member 12)
- KNOP1 (lysine rich nucleolar protein 1)
- KRIT1 (KRIT1 ankyrin repeat containing)
- LPAL2 (lipoprotein(a) like 2 (pseudogene))
- MFSD1 (major facilitator superfamily domain containing 1)
- MTF2 (metal response element binding transcription factor 2)
- NEU2 (neuraminidase 2)
- NOX4 (NADPH oxidase 4)
- NRSN2 (neurensin 2)
- NRTN (neurturin)
- NUCB1 (nucleobindin 1)
- OPRM1 (opioid receptor mu 1)
- PCNX4 (pecanex 4)
- PPP2R5D (protein phosphatase 2 regulatory subunit B'delta)
- PREPL (prolyl endopeptidase like)
- PRKCI (protein kinase C iota)
- PTPN22 (protein tyrosine phosphatase non-receptor type 22)
- RETREG2 (reticulophagy regulator family member 2)
- SNRPD3 (small nuclear ribonucleoprotein D3 polypeptide)
- TCF12 (transcription factor 12)
- TMEM161A (transmembrane protein 161A)
- TMEM259 (transmembrane protein 259)
- UTP14A (UTP14A small subunit processome component)
- VIPAS39 (VPS33B interacting protein, apical-basolateral polarity regulator, spe-39 homolog)
- WDR59 (WD repeat domain 59)
- XK (X-linked Kx blood group antigen, Kell and VPS13A binding protein)
- ZNF132 (zinc finger protein 132)
- ZSCAN18 (zinc finger and SCAN domain containing 18)
- ZSCAN2 (zinc finger and SCAN domain containing 2)

Down-regulated or lower (91):
- CCZ1 (CCZ1 vacuolar protein trafficking and biogenesis associated)
- SRGN (serglycin)
- ACTG1 (actin gamma 1)
- SLC29A1 (solute carrier family 29 member 1 (Augustine blood group))
- BRD4 (bromodomain containing 4)
- DCAF7 (DDB1 and CUL4 associated factor 7)
- CALM1 (calmodulin 1)
- RPL18 (ribosomal protein L18)
- PLXNA1 (plexin A1)
- LCOR (ligand dependent nuclear receptor corepressor)
- STAT3 (signal transducer and activator of transcription 3)
- ATP2B3 (ATPase plasma membrane Ca2+ transporting 3)
- ENTREP3 (endosomal transmembrane epsin interactor 3)
- C5 (complement C5)
- SLC22A1 (solute carrier family 22 member 1)
- SHB (SH2 domain containing adaptor protein B)
- DIAPH1 (diaphanous related formin 1)
- RECK (reversion inducing cysteine rich protein with kazal motifs)
- CNOT4 (CCR4-NOT transcription complex subunit 4)
- FOXC2 (forkhead box C2)
- FAM53C (family with sequence similarity 53 member C)
- AMPD3 (adenosine monophosphate deaminase 3)
- GRM1 (glutamate metabotropic receptor 1)
- CPN1 (carboxypeptidase N subunit 1)
- ALDH7A1 (aldehyde dehydrogenase 7 family member A1)
- ABCG1 (ATP binding cassette subfamily G member 1)
- SPPL2B (signal peptide peptidase like 2B)
- BRCA2 (BRCA2 DNA repair associated)
- APOC4 (apolipoprotein C4)
- ZMYM2 (zinc finger MYM-type containing 2)
- PSMD2 (proteasome 26S subunit ubiquitin receptor, non-ATPase 2)
- AGPAT4 (1-acylglycerol-3-phosphate O-acyltransferase 4)
- ACO2 (aconitase 2)
- CEP83 (centrosomal protein 83)
- ASGR2 (asialoglycoprotein receptor 2)
- AURKA (aurora kinase A)
- DDX28 (DEAD-box helicase 28)
- JADE2 (jade family PHD finger 2)
- TBP (TATA-box binding protein)
- IKBKE (inhibitor of nuclear factor kappa B kinase subunit epsilon)
- CFAP410 (cilia and flagella associated protein 410)
- GRIK1 (glutamate ionotropic receptor kainate type subunit 1)
- EGFR (epidermal growth factor receptor)
- AGGF1 (angiogenic factor with G-patch and FHA domains 1)
- SIKE1 (suppressor of IKBKE 1)
- ITPR1 (inositol 1,4,5-trisphosphate receptor type 1)
- GDPD5 (glycerophosphodiester phosphodiesterase domain containing 5)
- PARP1 (poly(ADP-ribose) polymerase 1)
- MAP2K5 (mitogen-activated protein kinase kinase 5)
- CALML5 (calmodulin like 5)
- ALDH9A1 (aldehyde dehydrogenase 9 family member A1)
- TRIM13 (tripartite motif containing 13)
- GRN (granulin precursor)
- LINC00652 (long independently transcribed non-coding RNA 652)
- MAIP1 (matrix AAA peptidase interacting protein 1)
- ACAA1 (acetyl-CoA acyltransferase 1)
- HSD17B11 (hydroxysteroid 17-beta dehydrogenase 11)
- RHOV (ras homolog family member V)
- PTK2B (protein tyrosine kinase 2 beta)
- SMC1A (structural maintenance of chromosomes 1A)
- LHX1 (LIM homeobox 1)
- ACO1 (aconitase 1)
- FBXL6 (F-box and leucine rich repeat protein 6)
- CCKBR (cholecystokinin B receptor)
- CLXN (calaxin)
- PPARG (peroxisome proliferator activated receptor gamma)
- SORBS3 (sorbin and SH3 domain containing 3)
- RBM15B (RNA binding motif protein 15B)
- HSPB7 (heat shock protein family B (small) member 7)
- CPSF1 (cleavage and polyadenylation specific factor 1)
- PHGDH (phosphoglycerate dehydrogenase)
- SLC30A10 (solute carrier family 30 member 10)
- MAB21L4 (mab-21 like 4)
- SRC (SRC proto-oncogene, non-receptor tyrosine kinase)
- SGCB (sarcoglycan beta)
- CCT8L2 (chaperonin containing TCP1 subunit 8 like 2)
- DCAF10 (DDB1 and CUL4 associated factor 10)
- OXA1L (OXA1L mitochondrial inner membrane insertase)
- RAC2 (Rac family small GTPase 2)
- NOP14-AS1 (NOP14 antisense RNA 1)
- RFPL2 (ret finger protein like 2)
- SSTR3 (somatostatin receptor 3)
- NOSIP (nitric oxide synthase interacting protein)
- ADH5 (alcohol dehydrogenase 5 (class III), chi polypeptide)
- SCP2 (sterol carrier protein 2)
- SMIM8 (small integral membrane protein 8)
- DKK3 (dickkopf Wnt signaling pathway inhibitor 3)
- TNFRSF21 (TNF receptor superfamily member 21)
- TMEM109 (transmembrane protein 109)
- OXSR1 (oxidative stress responsive kinase 1)
- ANKRA2 (ankyrin repeat family A member 2)
